Set: schizophrenia DOID-5419 human GSE12679 sample 543
Species: Homo sapiens
Database: Enrichr library Disease Perturbations from GEO
Study: GSE12679
Set type: genes differentially expressed in disease samples or models against controls
Resource: http://www.ncbi.nlm.nih.gov/geo/

Up-regulated or higher (295):
SOX9 EIF3G PCK2 ENTREP1 MRPL36 SPATA2L C16orf89 NCOA4 CFAP263 RASD1 COLEC11 DSTNP2 MT-ND4 ENTPD6 MRM2 MCF2L-AS1 ORAI3 TMBIM4 HEPACAM PFDN1 YWHAE SRP68 C11orf96 PTPRZ1 MAP7
LHFPL4 AGT RPS25 ETNPPL CSMD3 S100B TMEM184C SCN8A DIPK1A NDRG1 WDR45 MMUT PYROXD1 SCRG1 LDOC1 ZFYVE21 LOC284570 ENPP2 PTTG1IP NKD2 DENND2B SPNS2 CHSY1 TMX2 IFI27L2
SHISA6 PRXL2A PRR18 IFIT3 LOC286437 LOC100190986 EIF3CL TESK1 ARHGEF18 MT-CO1 MIR1915HG NDUFB5 MSRB2 FKSG49 DBNDD1 TUBB2B INA AGAP10P CRNKL1 GOLGB1 PRXL2B GDF1 TADA2B GSTM3 NDUFV3
TRHDE RAB31 NUDT16L1 SLC1A3 PSMG2 UTP14A EDF1 UXT MRPL41 PPP1CC LOC100506019 MT2A UBA52 GTPBP6 CHRDL1 LOC728061 ORC3 PITPNC1 CAMTA2 GABRB1 OST4 CSRP2 BOC VWCE IFI6
CYP27A1 RACGAP1 FGFR3 NKAIN1 TIGD1 ZNF879 GPR88 TAX1BP1 SPCS1 DPH3 CHGA NOP58 MGC24103 PCYOX1L LOC100510649 GTF2F1 MAFF AVPI1 TRIM73 LOC100507557 CPEB1 MAP7D2 COA3 PLCG1 GARRE1
MT-ND2 CTSH MYOM2 ARMC5 CREG2 HMGN3 LOC100508591 SAFB2 KANK4 MRPS18A BSG PMPCA BSCL2 PEG3-AS1 NMRAL1 LINC01305 IFITM2 TNXA PRTFDC1 MAN1C1 DEPTOR PPP3CA-DT GORASP2 LOC101927151 MEPCE
CLIP2 FAM107A HEATR6 P4HA1 TAX1BP3 ZDHHC16 SLC17A7 BNIP3L GNPNAT1 TRPV6 SUPT5H PLPP3 CES2 PABPC1L2B PEX14 SPHAR ETV5 RPL13A JAZF1-AS1 FBXO11 PAM IP6K3 ZNF34 GJB6 FLNC
GTF2IRD2 SOX8 MLH1 LOC284219 CSRP1 AUP1 PCDH8 CXCL14 ZNF354B DCAF6 VPS52 ZNF285 GNS C2orf80 GAPDH LAMP5 LYRM1 MRPS24 FAM228B CHRM1 MANBAL BTN3A2 NEFH EFHD1 USP54
ZNF385A TTYH2 SLC17A6 PPDPF DECR1 SELENOP BMI1 PFKFB3 HAPLN4 VRTN POR HEXIM2 RAB10 JMJD6 CDK2AP1 MT-CO2 MIMS2 PSRC1 SST PTPRO SF3A3 PICK1 TPD52L1 TUFT1 ALDH2
WIF1 CETN3 RAB24 AKT1 XIST SF3A2 NDUFS8 CENATAC ZNF48 C2orf81 ATP5F1B DACH2 PIP4K2C KISS1R TMEM132E PAX6 PRRT2 SLC12A8 TNS3 TWNK PARD6A PON2 LOC100133130 FAM161B CHST12
SHQ1 NARS1 CTDSP1 MT-ATP6 ZNF408 METTL1 C12orf43 TRIL GNG10 LOC285074 TRIP4 ALKBH6 CABP1 LOC644613 LOC389765 NOL4 MAL TJP1 YBX1 CIAO1 PRELID3B ACADVL FTL EFS EEF1A2
LRRC8A CUTA MT-CO3 VCY LOC100287572 ANKRD49 LOC100132874 ZNF488 GPR19 CCDC6 ZRSR2 ANKRD34A ANKRD13D PLA2G2C ARFGAP2 NELFE SCO2 LOC100507328 GPAT2 GJA1

Down-regulated or lower (305):
LOC400099, MYCBP2, LEMD3, LOC729732, RNF25, TCEAL4, ELMOD1, SERINC1, PIN1, ZBTB8A, BEX2, PKM, SLC35E2A, ZNF12, ANO3, NDUFAF2, TAC1, NGRN, MTFR1L, CCNC, SLC25A36, ZNF239, SEPTIN7-DT, LOC100131607, EPHX4,
NME5, FAM131B, SEC22A, COMMD2, CENPS, PLPPR4, NWD2, AMN1, LRP1B, C11orf87, LOC100287676, UBR7, MAIP1, SCN2A, KLKB1, LONRF2, RBX1, NEFL, LYSMD3, NDN, ERC2, CHCHD4, AMPD2, VOPP1, SLC12A5,
TRIM37, RXFP1, PTGR1, RASGRP1, SORCS2, COPRS, KLHDC2, SLC5A3, SERPINI1, OPN3, CWC15, LOC101928476, SLC25A14, IFT20, PCDH17, UBL4A, NBEAL1, ACAD11, NCAN, CCAR1, SCG5, DIRAS2, PGBD4, RASSF3, VSNL1,
SMIM43, PRPH, RPS8, SMYD3, SYT4, NINJ2, SNRPG, C2CD5, PAIP2B, NHSL3, MRFAP1, NRN1, L3MBTL3, CLCN3, PCDH9, PSMA6, MICAL1, PITPNB, LOC283683, KCNH8, HSP90AA1, TSHZ3, RCN2, NDUFB2, CAMLG,
CRYM, LGMN, ZNF830, C15orf61, MTFMT, SAMTOR, ZG16B, PRICKLE2, MFSD6, BEX5, UBQLN2, TCF25, ARL6IP5, UNC50, ENC1, PJA2, MIR22HG, CCDC12, MOAP1, LOC100507186, FAM13B, MPHOSPH10, ATP1B1, OPCML, SV2A,
GALNT11, GPRASP1, UQCRH, DPY19L2P2, IL40, ZMYM4, SERPINF1, TM2D3, MAGEE1, PCMT1, ASNSD1, LYSMD2, PAQR6, TYW3, TSACC, FAM229B, GUCY1B1, RPRML, PIGY, RAP1GAP2, NDUFS5, LOC100506828, SYT1, ZRANB2, NPTX1,
ANKRD20A9P, ARNT2, FBXW7, NUDT15, ERRFI1, DYNLT2B, MAGEF1, DLEU1, ATXN7L3, DPM1, LINC00537, SLITRK2, LOC346887, CBX7, SCRN1, HTR2A, PLCB1, SERF1A, PFN2, RPL27, DMTF1, ATF4, SMNDC1, FKTN, FTSJ3,
AMIGO2, SATB2-AS1, BBS12, LRRK2, CYP51A1, RPL4, LUC7L3, RPP40, XKR4, SNAP91, ZNG1A, NPTN, ISCA1, IGLON5, NCR3LG1, GLO1, LINC00622, ABRACL, ATP5F1E, STAC, EEF1B2, LCLAT1, SMAP1, TUBA4A, ENPP5,
TMEM14A, SCG2, LOC653602, MKKS, LRRC4, SHLD2, TCERG1, OTUD6B-AS1, ZNF112, CYREN, XPC, SLC2A13, NLRC5, CACNA2D3, SLC12A7, UQCC4, PTENP1, SUCLA2, BEX1, SLITRK5, MAGI2, TIPARP-AS1, ZNF329, MSMO1, RAB39B,
GAR1, COX7C, SLC29A3, BCL2L2, MALAT1, PPP1R35, DZANK1, FAM32A, NAP1L3, MMD, FRMPD4, LRRN3, CNR2, LOC100288092, MACIR, LOC158402, TAF9, WNT8B, ZYG11B, ASPHD2, PTMA, AK5, RGS7BP, REEP1, ATP6V0E2,
DPP10, RNF175, LOC100505971, SDHAP2, ENTREP2, SNHG6, PTMAP5, HSPA8, RPL23AP82, TMEM205, ATG4C, SUCLG1, SUN2, PMS2P5, MEST, TMEM178A, NPY, NDUFB1, BRD2, STRIP1, KCNT2, DNMT1, BMP15, TP53TG3B, USP33,
INKA2-AS1, TSPAN13, TMEM184B, DKFZP586I1420, B3GALT2, KCNV1, DDB1, SRP19, COQ5, CHSY3, GABRA1, COX6C, JMJD1C-AS1, NOP14, TTI2, GLCE, DCTN6, NDUFAB1, AACS, HARS1, PSMG3, DPP10-AS1, LOC100129550, TM9SF2, TMEM263,
GRM5, CHURC1, PTPRR, USP16, SHTN1
